Organism: Homo sapiens
Source: Harmonizome dataset NIBR DRUG-seq U2OS MoA Box Gene Expression Profiles
Set type: drug perturbation
Association: gene-drug perturbation associations by differential expression of gene following drug perturbation
Measurement: gene expression by RNA-seq

Increased expression (20):
- RPL37A (ribosomal protein L37a)
- C19orf33 (chromosome 19 open reading frame 33)
- TNNI3 (troponin I3, cardiac type)
- MYL6 (myosin light chain 6)
- GUK1 (guanylate kinase 1)
- LSM7 (LSM7 homolog, U6 small nuclear RNA and mRNA degradation associated)
- KRT17 (keratin 17)
- FBXW5 (F-box and WD repeat domain containing 5)
- RPL18A (ribosomal protein L18a)
- RPS15 (ribosomal protein S15)
- BUD31 (BUD31 spliceosome associated protein)
- PPDPF (pancreatic progenitor cell differentiation and proliferation factor)
- NDUFA11 (NADH:ubiquinone oxidoreductase subunit A11)
- ECI1 (enoyl-CoA delta isomerase 1)
- KRT18 (keratin 18)
- FAU (FAU ubiquitin like and ribosomal protein S30 fusion)
- LGALS1 (galectin 1)
- TIMP1 (TIMP metallopeptidase inhibitor 1)
- SSR4 (signal sequence receptor subunit 4)
- UBC (ubiquitin C)

Decreased expression (7):
TFG YBX3 TEPSIN CABLES2 ATF6 MRFAP1 ISCA1

Gene list: AF-33-GW65_10uM
Dose=10uM, Diazoxide, potassium channel activator;K(ATP) Channel Activators targeting CA1, KCNJ11 (Novartis, 3019)
Link: https://pubchem.ncbi.nlm.nih.gov/compound/3019
